Tumorigenicity in IMC9
Mus musculus, BioGRID ORCS

a p53-/-;Myc-primed mouse hepatocyte cell line  was transfected with the mGECKO CRISPR library and implanted into a Nu/Nu mouse background. Genes whose knockout induced tumor formation based on the results of 3 separate analyses methods (RIGER, 3-way HitCaller and MAGECK) were considered high confidence screen hits

Cells: IMC9 (Immortal Mouse Liver-derived Cell Line)
Setup: Implantation to Mouse Model, 90 Days
Phenotype: tumorigenicity
Library: GECKO v2 (mouse) (CRISPRn, knockout, Cas9)
Format: in vivo, positive selection
Genes scored: 21288
Analysis: MaGeCK
Study: Codina A (2019), PMID 30797773

Hits (4):
- Nf1 (neurofibromin 1): MaGeCK Score 4.15e-07
- Tsc2 (TSC complex subunit 2): MaGeCK Score 0.000174
- Apc (APC, WNT signaling pathway regulator): MaGeCK Score 0.000471
- Prkar1a (protein kinase, cAMP dependent regulatory, type I, alpha): MaGeCK Score 0.000571
